Organism: Homo sapiens
Source: Harmonizome dataset Carcinogenome Chemical Perturbation Carcinogenicity Signatures
Set type: small molecule perturbation
Association: gene-small molecule perturbation associations by differential expression of gene following small molecule perturbation
Measurement: gene expression by L1000 assay

Increased expression (24):
CXCL2, MLLT11, P4HTM, TATDN2, CARMIL1, AMDHD2, HERC6, ANO1, STK10, INPP4B, C2CD2, LSR, DYRK3, IKBKE, GPER1, ZNF589, SMAD3, IGHMBP2, SETD5, LPAR2, WDR91, CYCS, MOK, DNAJC15

Decreased expression (20):
- PCCB (propionyl-CoA carboxylase subunit beta)
- ZDHHC6 (zDHHC palmitoyltransferase 6)
- CD320 (CD320 molecule)
- DHRS7 (dehydrogenase/reductase 7)
- MAPK13 (mitogen-activated protein kinase 13)
- LDHD (lactate dehydrogenase D)
- CPSF4 (cleavage and polyadenylation specific factor 4)
- PCNA (proliferating cell nuclear antigen)
- ZNF586 (zinc finger protein 586)
- CASP7 (caspase 7)
- G3BP1 (G3BP stress granule assembly factor 1)
- HERPUD1 (homocysteine inducible ER protein with ubiquitin like domain 1)
- MAP7 (microtubule associated protein 7)
- ALDH7A1 (aldehyde dehydrogenase 7 family member A1)
- GNAS (GNAS complex locus)
- EGF (epidermal growth factor)
- CTNND1 (catenin delta 1)
- STAT1 (signal transducer and activator of transcription 1)
- WASHC4 (WASH complex subunit 4)
- SENP6 (SUMO specific peptidase 6)

Set: CRCGN013_HEPG2_24H:O08
isobutyraldehyde 20.4 um perturbation at 24 h in HEPG2 (Carcinogenome)
